Organism: Homo sapiens
Source: Harmonizome dataset NIBR DRUG-seq U2OS MoA Box Gene Expression Profiles
Set type: drug perturbation
Association: gene-drug perturbation associations by differential expression of gene following drug perturbation
Measurement: gene expression by RNA-seq

Increased expression (20):
- TIMM8B (translocase of inner mitochondrial membrane 8 homolog B)
- RPS18 (ribosomal protein S18)
- MYL6 (myosin light chain 6)
- MYL2 (myosin light chain 2)
- RPLP2 (ribosomal protein lateral stalk subunit P2)
- WDR46 (WD repeat domain 46)
- BATF (basic leucine zipper ATF-like transcription factor)
- ATP5ME (ATP synthase membrane subunit e)
- NME1 (NME/NM23 nucleoside diphosphate kinase 1)
- SPCS1 (signal peptidase complex subunit 1)
- NLGN3 (neuroligin 3)
- COPS8 (COP9 signalosome subunit 8)
- RPS15 (ribosomal protein S15)
- RPS16 (ribosomal protein S16)
- RBP5 (retinol binding protein 5)
- ELOB (elongin B)
- RPL18A (ribosomal protein L18a)
- RPS28 (ribosomal protein S28)
- NDUFB10 (NADH:ubiquinone oxidoreductase subunit B10)
- TMEM160 (transmembrane protein 160)

Decreased expression (29):
MAST3, ZXDB, PIGH, STN1, EIF5B, TAF9, ENOPH1, CSDE1, YBX3, NFIB, USP42, SLC26A6, EIF4G2, THAP11, ZRANB2, DEPP1, UBE2A, NRBP1, SENP1, CLPTM1L, NSMCE4A, TUBB6, BECN1, PBRM1, RPP14,
ZFP91, SPACA9, RAN, MFF

Set: BA-46-YF32_1uM
Dose=1uM, 2,3,4,5-Tetrahydro-7-methoxy-4-methyl-1,4-benzothiazepine, Drugs Acting on Ryanodine Receptor (RyR) Channels;Ryanodine receptor modulator;RyR1/FKBP12 Complex Stabilzer targeting RYR1, RYR2 (Novartis, 24763624)
Link: https://pubchem.ncbi.nlm.nih.gov/compound/24763624
